TYMS
Homo sapiens, Harmonizome dataset CM4AI KOLF21J CRISPRi Gene Perturbation Atlas

thymidylate synthetase. Thymidylate synthase catalyzes the methylation of deoxyuridylate to deoxythymidylate using 5,10-methylenetetrahydrofolate (methylene-THF) as a cofactor. This function maintains the dTMP (thymidine-5-prime monophosphate) pool critical for DNA replication and repair. The enzyme has been of interest as a target for cancer chemotherapeutic agents. It is considered to be the primary site of action for 5-fluorouracil, 5-fluoro-2-prime-deoxyuridine, and some folate analogs. Expression of this gene and that of a naturally occuring antisense transcript rTSalpha (GeneID:55556) vary inversely when cell-growth progresses from late-log to plateau phase. [provided by RefSeq, Jul 2008] (NCBI Entrez Gene Database, 7298)

Set type: gene perturbation
Association: gene-gene perturbation associations by differential expression of gene A following perturbation of gene B
Measurement: gene expression by RNA-seq

Increased expression (236):
PIGZ, SLC6A7, GPR52, IZUMO3, MC4R, NANOS2, CRB1, RAX, TM4SF1, HES4, RASSF10, PEAR1, FGF23, FGF21, SLCO1B3, SIX6, HLF, HRH1, HMGCLL1, PLEKHG7, UPK3A, CD6, INHBB, NOTO, NKAPL,
IL5RA, LRRC14B, MUC6, MEIKIN, SHE, CRYGN, ATOH1, PRDM16, SP5, HMX1, LHX1, SGCG, FGF7, GMFG, PCDH8, AADACL2, PLCH2, GFAP, SULT1A2, CEP295NL, ASB12, TUBB1, SCNN1G, ALPK2, FBLN7,
SLC39A5, FGF9, LOC124905976, CCDC198, GUCY1A1, TMEM275, SQOR, ELFN1, OTOF, ZAR1, SAPCD1, MCHR1, ROPN1L, DUSP8, AJM1, CABCOCO1, CIMIP2C, EXOC1L, NOTCH2NLB, SMIM45, H4C12, H4C14, RHEX, ACP7, UBE2L5,
TMEM270, TMEM121B, SPRR2A, APOBEC3A, KCNT1, PRRT4, PDE1B, HAPLN2, SIM2, TMEM235, DSG1, POLR2J2, IRF4, PTPRH, ISM2, LECT2, PRR18, TTR, WNT16, ABCA9, HNF1A, DLK1, COX8C, PNPLA1, SHC4,
RGS22, XRN1, PIWIL1, NRN1, MAMLD1, ADAM2, OAZ3, HAVCR1, PKDREJ, TMED6, TAF7L, CLEC4C, FIBIN, EMP1, RSPH10B, LCN1, PTGIR, AQP7, TMIGD3, FZD1, CIDEA, PCDHGB1, CCL27, KRTAP5-10, LRTM2,
MOS, KLHL6, AQP8, C2CD4B, PCDHGA2, TRIM7, CLEC1A, MEIS1, IL25, CASQ1, CXorf58, SLC17A6, CCDC177, SIDT1, NLRP14, TMPPE, TCAP, HSD11B1, SHISA8, LYL1, SPATA31C2, CHIT1, GAL3ST2, PLA2G12B, DLX6,
DLX5, OR4D2, LHX5, CHST5, CLCA1, RNF224, GPBAR1, LPA, ZNF396, ZNF648, CD8A, OR14A2, NNMT, PSMA8, HTR4, TMPRSS12, TGM4, SDSL, PITX1, MMP12, KRTAP13-4, MAEL, CD34, PRG2, AREG,
CMPK2, PCDHGA11, DHRS9, MOB1A, TBC1D9, FBXO32, PHYHIPL, GALNT18, FAM111B, PAG1, CACYBP, NOLC1, FSTL5, NME9, PLEKHB1, NPHS1, NDUFAF4, H3-3B, ARL4D, APH1B, DNLZ, SLC35G1, GJA4, OXTR, MYO18B,
P2RY11, ZNF404, TP73, CNBD1, ZNF416, DUSP10, ACKR1, HIGD1C, CCDC51, ZNF142, CIZ1, RBPJ, TMEM86B, SCN10A, SLC24A5, ZCCHC18, KRT86, RAD54L, SNTG2, ZFAND2B, ADGRE5, GCA, PPIP5K1, PKN1, PHACTR1,
KIRREL3, TANK, PPP6C, FBL, CCNF, HENMT1, ZNF490, POLR1G, RENBP, TLE2, TSPAN4

Decreased expression (127):
LCN15 PDE7B VSTM2L WNT3A DCAF12L2 TRIM17 NANOS3 ADGRE3 CST6 C11orf96 CPO C5AR2 MAFG IL18R1 PRSS36 TTLL2 HAS1 ARSD C19orf67 TICAM1 TRPM8 RTBDN NECAB2 HPX CCNI2
ZNF441 RHCG STYXL2 JAML PLA2G2A H2BC17 CIMAP1D RBM44 PGLYRP1 CXCL16 TRIM54 SCRG1 PRB2 THBD EMILIN1 OR9H1 TNFRSF1B NR1I2 DUSP13B BMP1 PLA2G15 SHLD3 ATG9A RASGRF2 TMEM263
TRAPPC9 SPTLC1 PRELID1 ELF2 RPRD2 FAM184A PTK2 RASA1 SLC9A9 NKAIN4 SKA1 MXRA5 HPCA ALG11 PCSK1 PPP1R3C POLDIP2 SPEG CCDC102B DUS1L PROM1 CALCR C5 GPR82 FAM178B
SIX1 OTX1 IQCE SLC38A10 HYPK PPARD CYTH1 USP5 VRK3 EZR CACNA1H SVOPL TTYH3 CYP27A1 COG8 DCHS2 ZNF770 PNP ABCB6 MMD2 TNS2 TEDC1 SLC17A9 ASB16 TEKTIP1
NCAPG2 RWDD4 LAMTOR2 SLC15A3 RABIF ZNHIT6 CLIP3 ME2 CRYM FAT4 GSTK1 CSDE1 RAB5A CYB5B ZNF641 OXLD1 ZNF426 GYS1 ZNF341 VEGFC ZNF655 PDE3B RASSF3 NFIL3 KYAT3
ABCB10 SCN4A
